BRD-K19220233_JNK-9L_SKBR3_3_h_0.37_um
Homo sapiens, Harmonizome dataset LINCS L1000 CMAP Signatures of Differentially Expressed Genes for Small Molecules

Set type: small molecule perturbation
Association: gene-small molecule associations by differential expression of gene following small molecule perturbation
Measurement: gene expression by L1000 assay

Increased expression (38):
- GABBR2 (gamma-aminobutyric acid type B receptor subunit 2)
- CA2 (carbonic anhydrase 2)
- SNAP23 (synaptosome associated protein 23)
- EVL (Enah/Vasp-like)
- IGFBP2 (insulin like growth factor binding protein 2)
- NID1 (nidogen 1)
- TFF1 (trefoil factor 1)
- PSPH (phosphoserine phosphatase)
- GOLGA8A (golgin A8 family member A)
- EEF1A2 (eukaryotic translation elongation factor 1 alpha 2)
- UCP2 (uncoupling protein 2)
- CD81 (CD81 molecule)
- RAD51C (RAD51 paralog C)
- RAMP1 (receptor activity modifying protein 1)
- CDKN1C (cyclin dependent kinase inhibitor 1C)
- TFF3 (trefoil factor 3)
- TESC (tescalcin)
- ZDHHC11 (zDHHC palmitoyltransferase 11)
- APLP2 (amyloid beta precursor like protein 2)
- CANX (calnexin)
- HNMT (histamine N-methyltransferase)
- COL6A3 (collagen type VI alpha 3 chain)
- CST4 (cystatin S)
- AMDHD2 (amidohydrolase domain containing 2)
- COLEC12 (collectin subfamily member 12)
- 1060P11.3
- DLK1 (delta like non-canonical Notch ligand 1)
- GPC3 (glypican 3)
- E2F2 (E2F transcription factor 2)
- APOC2 (apolipoprotein C2)
- EGR1 (early growth response 1)
- FYB1 (FYN binding protein 1)
- MX2 (MX dynamin like GTPase 2)
- MSLN (mesothelin)
- ATP6AP1 (ATPase H+ transporting accessory protein 1)
- TENT5A (terminal nucleotidyltransferase 5A)
- TCN1 (transcobalamin 1)
- XK (X-linked Kx blood group antigen, Kell and VPS13A binding protein)

Decreased expression (45):
TXNDC9 C1orf116 NRIP1 RGS5 EPHA3 FRZB S100A7 ZIC1 IGKV4-1 IGHM CAV1 IGL AKR1B10 SLC30A1 COG2 KAT6B CXCL12 JCHAIN KLHL9 MTSS1 FEZ1 BTG1 KLK10 IER3 DDIT4
GATA3 ID4 IGLV2-23 ZFP36L2 PROM1 CFLAR AKR1C2 OPN3 PLPP3 TNS3 DUSP5 JADE2 GPM6B SIK1 SGCB IGKV1-5 MAMLD1 TUBA4A NPY1R CADM1
